HMGN1 (DataSet_02_79)
Homo sapiens, KnockTF

Method: differential expression after knockdown or knockout of a transcription factor or cofactor; direction is not given

Most changed genes, in the source's order (500):
GSTM5, PRDM16, ZNF114, TMEM132A, COL2A1, A2ML1, TEKTL1, SGMS2, SULF2, PEX5L, LRRN1, PROM1, TMEM108, DLGAP2, OR4N3P, ASB5, CLIC6, VSX2, PDGFRB, SLC46A2, PLD5, TMEM63C, BTNL2, CIMIP5, COL22A1,
OGN, LAD1, CYB5A, TTC22, SLC6A7, BTBD17, ACTG2, GFPT2, SDK1, PLPP3, DNAI3, LGI1, SNTG1, PGBDF, RASD2, KRT77, SELENOV, ADAM12, DNAH2, KRT78, PRR5L, NIPAL4, CACHD1, DPYD, AQP9,
SFTPA2, ROCK1P1, FRMD4B, OTOF, BMP4, OLFML1, PROC, ANKS1B, SPAG11A, ADAD2, KIRREL1, SCHIP1, GPR149, GBP4, PRDM9, HS3ST6, PIGR, CAGE1, DACT1, ZBTB7C, TLL1, ZNF385D, RUFY4, CD6, GPX1,
GRM2, KCNQ2, CHRM2, C11orf87, CLDN3, GBX1, OR2B11, SULF1, LOC100130950, COL16A1, CYP1B1, RNF175, BMP7, GABRB2, LOC100288748, LY75, MYO1B, NKD1, FRZB, CLDN14, PIK3R5, ACSM5, P2RY2, PCDHGC4, ADARB2,
ST3GAL6, NID2, TAS1R2, SPEM2, ISLR2, KCNQ1, CD180, ACTC1, ZNF648, GPC6, TMPRSS12, SLC6A10P, PCDHAC1, LOC285593, DYDC1, BRDT, NPR3, BNC2, SLC12A3, BARX1, SAMD14, TMEM151A, KCNK4, TMEM105, ANGPTL3,
EPS8, SLC26A9, ADRA2B, CSMD2, LTF, DNAH7, OR2T2, DMGDH, SLC5A11, FERMT1, MYO5C, RAX, STAMBPL1, ADAMTS5, CD302, TMEFF2, ABLIM2, RAX2, KRT23, RD3, TLL2, NT5E, GRIP1, AIRE, SOX2,
FBLN5, CIMIP2A, POU3F1, SLC45A1, PDE3A, RIMBP2, PPP1R1C, HDX, SLITRK1, NYX, ANG, EGFR, CIMAP1A, ACP7, OLFML2B, DENND2D, ARHGEF37, LPAR1, CXCL12, SOX11, OR10H5, FAM180A, TDRD10, FOXL1, DNAJB8,
LINC02908, TLX2, FAS, DUSP26, FAM50B, IL13, LOC100128239, KRTAP5-2, FHOD3, ARHGAP20, UNC80, PTPRD, ALOX15, CCN5, CP, PRSS42P, OXER1, KCNJ10, PCDH8, RHOD, SIRPB1, SYT6, ALPG, STYXL2, PCDHGA12,
KLK11, NCF1B, ZNF727, HOXA3, CLXN, TGM5, NOBOX, TECTA, GHR, IRX4, MUC5B, FAM187B, TPO, SLC22A12, KIAA1755, SMYD1, TBX10, MRGPRG, HGF, ST6GAL2, FOXI1, C7orf33, NOG, C16orf90, SHROOM2,
CAVIN3, EFNA5, EGFL6, GPR148, SGK2, RNF135, CDH18, PHOX2A, SERF1A, RNF222, SYT1, C1orf21, GATA4, GRHL3, WNT9B, C8orf34, KCNG3, SLIT3, LGALS7, KRT222, ZNF469, LOC730668, KRTAP10-12, CCL25, SLC15A3,
TMEM132C, B3GNT6, GRIK2, KLHL30, ANGPTL7, TRIL, GJB5, TMEM59L, SLC47A1, GJD4, DLX6, LMO3, CHGA, KLF8, IL21R, NID1, MYOG, KRT34, NDST4, FHIP1A, MS4A10, SLC24A5, CCL5, TMEM278, NLRC5,
KRTAP17-1, ZSCAN10, EXD1, KCNA5, DLEC1, MSGN1, SALL1, PDE10A, DCLK1, STARD13, TGFBR2, KRT42P, IGFBP2, PLEKHN1, CMKLR2, PSMB11, NECTIN1, SLC7A4, NTN4, FER1L4, SEZ6L, CHIA, IL1RN, GPR87, ZMYND15,
BOC, ASB15, C9orf43, SCN4B, SPATA13, PSG9, CD300E, CYP26C1, PRTN3, LDLRAD1, LRRC10B, KCNJ18, ABCB11, RAPGEF4, TRIM31, FOXN1, ETV3L, ITLN1, EPSTI1, CD79B, KCNF1, IGLL5, SLC47A2, WNT6, HYAL4,
C7, HOXD9, CIDEC, VGLL3, ANKRD30BL, NRXN1, POU2AF1, KRT6B, SPSB4, KIF26A, ASB2, CPNE6, NKAIN4, ENTREP2, MATN4, AANAT, ABHD12B, AOX1, CDH13, TTBK1, ESYT3, IZUMO2, SLC45A2, ACTBL2, ALOXE3,
TMEM132E, KRTAP10-1, ZNF527, LCN8, GPR141, CHRNA1, GBX2, SPAG17, CIROZ, SPNS3, TM4SF5, EPHA5, LRFN2, CTLA4, IRX2, FAM3B, VSTM2L, HCRT, KCNV2, ATP5MGL, CCDC85A, NOL4, RPSAP52, KLHDC9, KNDC1,
TRIM9, PLEKHG4B, DAB2IP, LHFPL5, FAM194C, NOX4, OR1M1, PODN, IRF8, SACK1C, APOC3, CA6, SCN7A, CFC1, MMRN1, ASXL3, CBLC, JPH2, TMEM132D, TIMP4, TMEM270, CSRNP3, BTBD6, TNFRSF18, APCDD1L,
BCAR4, CHN2, CBR3, L3MBTL4, ODF1, DNAH11, NEFL, C8orf74, THNSL2, SLC22A8, TNS4, ACAN, CEACAM22P, OPRK1, ZNF831, MYADML, LOC100289650, IQCF6, DUOXA1, SLC1A7, TCP10L2, MUC13, ALDH1A3, FRMD1, CHST5,
RSPH10B, GPR174, LOC283332, IL27, CYGB, CTRB1, PAX7, CD5, ATP1A4, DDAH1, TUB, TREML4, PCDHA8, AMN, FOXS1, MYL7, TPSAB1, LRRTM1, FRY, CPE, POMC, HRH4, FXYD2, CD8A, SIGLEC7,
NPSR1, ROBO4, CACNG7, TEX13A, KCNIP3, TEX14, SMCR5, BST1, PPARGC1A, TSPAN11, SCN1A, XDH, PLA2G4D, XIRP1, RXFP1, P2RY14, ADIPOQ, PDE4B, FOXE3, OR52B6, DMBT1, IL1RAPL2, LOC286083, XKR5, EDA2R,
GIMAP1, LILRB1, HAP1, NOTCH3, ITPK1-AS1, HLF, CD7, BATF, CTNNA2, ZNF532, GREM2, NOX5, DYDC2, NKD2, KRT4, CCL21, MYT1L, IHO1, ETV7, ARHGAP31, MPP4, PPP1R3C, SUSD4, LRGUK, CCR1
